Organism: Homo sapiens
Source: Enrichr library Sciplex Drug Perturbation Signatures 2025
Set type: genes differentially expressed after treatment with a drug or compound
Resource: https://jaspar.elixir.no/

Up-regulated or higher (500):
RPL31, ATG12, KIAA0586, FCGBP, CEACAM6, WDR12, AHSA1, CACNB2, EREG, FTO, TANC2, FBXW4, GNPTAB, CLIC1, MKI67, YEATS4, APPBP2, CYBC1, MCRIP1, LRRFIP1, LDHB, SERINC5, MAP3K13, BSG, AKAP13,
DPH6, H3-3B, TENT4B, TMBIM6, SYNE2, HSP90AA1, CCT3, NEB, CHD6, ZRANB3, MRPS34, GTF2I, FBH1, UBE2Q2, HCFC1, DOCK10, TOR1AIP2, RABL6, PITPNA, MAML3, GSTP1, NFIA, GCNT2, RBM15, RC3H2,
NUFIP2, WDR36, COBL, TBC1D8, MBD5, CALR, LGR4, NDUFV1, HDAC1, TAF1D, TFF1, ACTN4, FAM114A1, CACNA1D, TRIO, TPT1, ZMYM2, LTBR, DNMBP, TNFRSF10D, TNRC18, ATP8B1, EPS15L1, DHCR24, CHST11,
SEL1L, FOXK2, SIPA1L3, CUL5, PTP4A2, SMYD3, KMT2C, SHTN1, IGF2R, PUDP, CRTC3, MXD1, PCM1, SLCO3A1, VGLL4, ACOT7, RECQL5, PLEC, SIK3, RPS19, PFN1, BRAF, LRIG1, PRXL2A, TNKS2,
ZMYND8, RHOC, SETD2, MGST3, PLEKHA5, UVRAG, RARB, ST6GAL2, PAPSS2, ETF1, USP34, PDGFD, RASSF7, NBEA, CLU, PM20D1, ARCN1, FAM204A, ATP2B1, TCF20, SHMT1, TENT2, RPL8, RNF111, PDXDC1,
PUM1, HSPA5, SLC39A6, ATXN1, CHORDC1, MRPL12, ANO10, SORT1, FBXL20, RPN2, POLR2E, PTPRJ, XRRA1, CDC42BPA, SUPT20H, SCARB1, NEDD9, ELOF1, ABCC2, NOP53, RPS9, CHIC1, FKBP10, WIPF2, SLC33A1,
NHSL1, LRIF1, BMP2K, PDCD4, HNRNPU, CUEDC1, CORO2A, GLIS3, ANK2, SAMM50, LCOR, SLC12A2, DGKD, NOC3L, PDIA6, PAFAH1B1, ABHD12, KANSL1, RPLP0, S100A4, ZHX3, MEF2A, TRIM9, ZNF780B, LMNB1,
TIMM50, ABCC1, TERF2, KLF5, CST3, ATAD5, FNBP1, RNF213, PUS7, SNAP25, DSPP, LRP10, UBE2D3, PTK2B, SPPL2A, GSE1, POLDIP3, ALG8, HDAC4, B3GAT3, EIF5AL1, PPA1, MCMBP, OSBPL8, SLC25A12,
TSPAN4, COX8A, GLI2, NAP1L4, NSRP1, RTN4, HMGA1, SEPTIN9, PLS1, CD320, STOX2, CACNB4, ASPHD1, GNB1, SOX9, SASH1, PRKCA, RBM23, NSD1, SLC4A4, CARD10, METTL5, HEATR5B, RPL18, GSTCD,
NVL, NRP1, TASP1, FA2H, LITAF, RPL27A, SH3PXD2A, MARCHF7, SPG7, TMEM178B, FLVCR1, MGST1, PRR14L, NRIP1, S100A6, ZNF217, EML4, MARK2, TAF3, FHL2, TCEAL4, GPX2, TBC1D5, LNPK, PPP2R5E,
SLC38A10, ILRUN, DBF4, KDM3B, CTSD, PHF20, CUL4B, GALNT15, LARGE1, PPP2R1B, AFG2A, ANKLE2, CCT2, MGME1, KLF7, ADAM15, EBF1, ASCC1, ALDH3A1, CASTOR2, ARMC9, PCSK5, CUEDC2, HDAC8, AGR2,
PPFIA1, GNG5, LMTK2, CINP, CTDSP1, KLF12, GPBP1L1, MYO19, PIAS1, MGLL, MUC5AC, ZCCHC10, PDZD2, VSIG2, ZNF875, LLGL2, PPP3CA, TRIM27, NT5C3A, UBE4B, DDHD2, STIM1, KMT2A, NARS2, SEC11A,
EEF1D, SRFBP1, CA12, LAMP2, DMTN, ACTR3, TM9SF3, NSMCE4A, AGAP3, VAMP2, FBXL7, ANKRD11, GAPDH, AATF, HRNR, RPS15, EMP2, PDE1C, EVL, RNF19A, MAVS, MPG, RABAC1, RAB10, TRIOBP,
KDELR1, ZFP36L1, CENPP, FANCI, TFRC, ASPH, ANKIB1, ATG7, XRCC2, ZFHX3, RPL32, TRAPPC9, ATP2A2, ZNF43, PCCA, TYW1, VASP, TSR1, ITGB1, AGTPBP1, NQO1, AKAP12, PPP1R13B, RAB3D, MED13L,
GABRB3, INPP5B, AKR1B1, SLC25A45, HSP90B1, WDR70, FMN1, AKR1B10, STAM2, BAZ1A, VIM, RPS3, LSM8, CLMN, NUFIP1, SSH1, COPA, DOCK9, RPL15, ANKS1B, PLOD2, PKM, CLPTM1, CCDC57, STRBP,
FTL, KPNB1, FN1, KYNU, SKA2, CLEC16A, FADS2, EHD2, LRP8, ANKRD26, CPLX2, YWHAZ, DIAPH2, UBA1, PITRM1, CNOT4, GIT2, FASN, LRPAP1, ACTN1, SBF2, SFTPA2, PDLIM5, UNC93B1, ANXA4,
LRP6, GFPT1, ULK2, PYGB, PTPN18, XPO6, UBE2H, DHX32, PDIA3, NOTCH3, ATG4B, SATB2, NCOR2, SAP130, TMSB10, RNPS1, RPRD1B, TANGO6, DNAJC22, ACAD10, RPL28, TRIM37, MCM3AP, MAGI3, KTN1,
CD99L2, CAMK2G, EIF3A, ERCC6L2, SLC44A1, AZIN1, ANAPC11, GPR135, VTI1A, HSPB1, WDR45, PRKAG2, IMMP2L, FTH1, SREK1, STRN, SLC20A2, LARP1, HUWE1, IWS1, PPM1D, GIPC1, CHID1, DNAJB1, ASTN2,
UBE3C, NUBP2, NPAS2, MSH2, RBM47, RPS29, OSMR, BTBD1, SPATS2, UNC13B, BCAP31, DNAJC1, TUSC3, EXTL3, TRNP1, CD81, AKR1C1, MUSK, CMBL, FBXW11, SLC3A2, AREG, ZNF586, KRT19, EIF1,
YAP1, XRCC1, RPLP2, TGM2, PSMC4, LANCL1, TOB1, NDUFS1, ACBD6, PLEKHA6, CTBP2, TFDP2, RPL38, RPS27, PRRC2C, RPL13A, WDR83OS, ATP5MC2, CARMIL1, TAOK3, RPS6KA3, TPM2, PPP1R37, XIAP, NACC2

Down-regulated or lower (500):
SLC2A3, MAP3K14, ST8SIA4, MKLN1, TNPO1, SLC39A11, KRT81, SYNE1, TNFRSF1A, ZDHHC20, MON2, KLHL20, GALNT1, MYO1D, APBB2, SPIDR, MAU2, WNK1, EPS15, OLA1, FAM222B, RERE, AQR, SAMD4B, NTN4,
EXOG, REV3L, PRKCI, RNF145, RABGAP1, APP, KIF5B, SF3B3, CNKSR2, COL4A5, EFTUD2, AKR1C3, POLK, SPSB1, VPS35L, PUM2, SRGAP1, TCAF1, MTIF2, METTL16, FNBP4, SEMA3A, ANKFY1, NUDT19, CYP24A1,
MACROH2A1, TNPO2, AKT2, HNRNPUL1, LAMC1, LNX1, EIF4G2, LAMB1, ANXA7, UBA6, NAMPT, AK3, MECP2, CPEB4, GPC6, PTEN, SMG7, LATS2, WWC1, RAB6A, CLINT1, TUBA1B, FRMD3, FCHSD2, CENPF,
AFAP1, SMC1A, BMPR1B, CYRIB, RBM20, CANX, VPS54, GPATCH8, SRPK2, ERC1, HERC4, SQSTM1, ARHGEF28, ANK3, ARHGAP11B, NRG1, NDUFAF6, ELMO1, SERPINE1, SESTD1, SMAD3, PAWR, RFX7, PCBD2, RICTOR,
RIC1, WWP2, PAPPA, PMM2, SUPT16H, DOCK5, FBXO11, ENAH, RPS7, UGP2, NCOR1, FAM117B, ARHGAP21, HECTD1, PHLPP2, DIP2C, POLR2A, NECTIN2, TACC1, LPGAT1, ZFAND3, NR3C1, RSL1D1, MDN1, TP63,
SERPINA2, PLA2G4A, TNRC6A, DZIP1, PDE3A, PRKCE, ATXN10, MEGF9, ALDH1A1, RBPMS, GPR39, GNPDA1, XPO1, KPNA2, OPHN1, GRAMD1A, ARHGAP24, TARS1, MFGE8, CUL3, HIBADH, GBE1, ELL2, ATXN3, PBX1,
ZMAT4, ERBIN, KLHL5, PON2, EZR, PCDHB11, CNKSR3, DDX52, MYO5C, PTPRG, SLC35F3, FLNA, EIF5B, CRK, PTPRK, DSTYK, NEO1, NCOA1, PACS1, NOL11, TMEM135, PRDX4, RECQL, EVA1C, FLNB,
CUX1, SLC38A9, MYO10, FANCL, R3HDM1, COL4A4, MAPKAP1, USP53, DUSP16, KHDC4, PRSS23, PIK3C2A, CYSTM1, CNNM1, NEK9, ASAP1, MBTD1, TKT, SND1, PPARG, MSI2, SMAD6, NT5C2, IGSF11, BICD1,
NUMB, CNTNAP3B, BRIP1, CNTN1, PCDH9, MFF, HECTD4, SUPT5H, MTCL1, ZNF33A, ADGRG6, TBC1D22A, NR6A1, DHX15, EGLN1, PATJ, SINHCAF, USP32, MAGI2, HM13, EDN1, ATAD2, DDX17, CMIP, GCC2,
TTC3, PLCB1, NDUFS6, WWOX, HMGCS1, IGF1R, SLC25A2, PTPRS, UBE2K, GMDS, DDOST, POGZ, DNAAF9, LPIN1, MTA3, RABEP1, KMT2E, MACROD2, TMCC1, UBR5, THSD4, MYOF, SPAG9, FUT8, ARID1B,
NDUFS8, DAPK1, CEP290, CEP170, GCLM, TNS3, CSNK2A2, RALGAPA1, SUMF1, SMIM44, PTPN12, NCOA3, PROCR, PDE8A, CKAP5, SERINC3, MYO6, EPC1, TBX18, CHAF1A, ROCK2, SLC4A7, LRPPRC, IL13RA1, SEPTIN6,
TPST1, SLC38A2, DENND1A, PALS1, AUTS2, CREBBP, CCAR1, PIGU, BCL2L1, SLC2A13, IL6ST, UEVLD, PRR11, ILF3, TMOD3, PPP1R21, DENND10, MTCL2, CAPZA2, TTC13, EGFR, PTPN14, SLC25A29, ROBO1, ZCCHC7,
UBR4, CHD1L, HNRNPC, RC3H1, TCP11L1, VMP1, TPM4, HP1BP3, NCOA2, FSTL4, RPL3, COA1, TRIM33, USP9X, WAC, KIFC3, INPP4B, GULP1, CD55, RNF34, ZNF106, LPP, ABHD3, ATG10, ARID4B,
TPR, PKN2, NCKAP5, CPLANE1, AP3D1, PLCB4, ADAM9, EXOC6B, CLIP2, RPS6KB1, DNAJC5, PALLD, CALD1, ABI2, VPS13D, ZNF532, THRB, SLC35D4, ATXN2, ANAPC5, VEZT, ABCC3, THSD7A, SLC22A23, NPM1,
RBM6, LIMCH1, RUVBL2, VPS41, HGSNAT, ADNP, BRD4, RNF43, DIP2A, BAZ2A, KIF13A, TXNRD1, ALCAM, RAI1, CLIP1, COG5, AAGAB, AFF1, AP3M1, NEDD4L, MBNL1, LAPTM4B, GPCPD1, CCSER2, ESYT2,
BBX, GKAP1, LIMS1, HNRNPL, SRRM1, UACA, PDE10A, HSP90AB1, GALNT10, CRIM1, HIF1A, RBMX, STK24, CCNT1, ACVR1, ZC3HAV1, CP, CEP112, GOLGA4, FGL1, TRIP12, RPSA, HIP1, ZFR, RB1CC1,
RBM33, ZSWIM6, CDC27, UBE2E2, PDE4B, GEN1, DSG2, DESI2, HACD2, TOGARAM1, CCDC91, HERC2, TCF25, MTUS1, YBX3, ITCH, KIF18A, RBFOX3, MICU1, SLC6A4, TAOK1, PEAK1, AVPI1, SNX25, PDSS2,
EHBP1, LRBA, ELF2, MSRB3, MAP1B, GNB5, AHNAK, KIF18B, FRMD5, RALY, CAPZA1, PRICKLE2, MAP3K20, PRAG1, BCAS3, BICC1, AHCTF1, TAF15, ZNF254, CD46, EIF4G3, GRAMD1B, SYT1, SEMA3C, PIKFYVE,
SF3B1, ABCC4, CELF1, SMAD5, RPL19, PROSER3, HNRNPM, PCNX2, IARS1, CYB5B, TSPAN15, RAPH1, LAMA5, ORC5, VAC14, PICALM, SMAD2, QRICH1, ZNF609, SLC22A3, MYADM, CAMK2D, NCEH1, LTBP4, SCAF11,
HSPA9, ASH1L, YWHAQ, CHCHD2, COL5A2, HIPK2, KRT7, PCED1B, DKK1, STXBP4, KRT18, FGD6, PA2G4, ADAMTS10, BAZ2B, PTGR1, TGFBR2, PLEKHH2, PCDHB16, COX4I1, PDXK, MTHFD1L, ABL1, AKIRIN1, AKT3

Set: A549 G007-LK 10UM 24H
